Organism: Homo sapiens
Source: Enrichr library LINCS L1000 Chem Pert
Set type: genes differentially expressed after treatment with a drug or compound
Resource: https://clue.io/

Up-regulated or higher (33):
- ADCY2 (adenylate cyclase 2)
- ADH5 (alcohol dehydrogenase 5 (class III), chi polypeptide)
- ADK (adenosine kinase)
- ALG12 (ALG12 alpha-1,6-mannosyltransferase)
- ARID5A (AT-rich interaction domain 5A)
- ASRGL1 (asparaginase and isoaspartyl peptidase 1)
- ATP2B1 (ATPase plasma membrane Ca2+ transporting 1)
- BAHCC1 (BAH domain and coiled-coil containing 1)
- C2orf72 (chromosome 2 open reading frame 72)
- CALY (calcyon neuron specific vesicular protein)
- CARMIL1 (capping protein regulator and myosin 1 linker 1)
- CAT (catalase)
- CCL25 (C-C motif chemokine ligand 25)
- CLCN4 (Cl-/H+ antiporter 4)
- CLDN7 (claudin 7)
- CLTB (clathrin light chain B)
- CTTN (cortactin)
- DPT (dermatopontin)
- EFR3B (EFR3 homolog B)
- ERLIN1 (ER lipid raft associated 1)
- FAM149B1 (family with sequence similarity 149 member B1)
- FBXL12 (F-box and leucine rich repeat protein 12)
- GAPDH (glyceraldehyde-3-phosphate dehydrogenase)
- GOLGA1 (golgin A1)
- HNF4G (hepatocyte nuclear factor 4 gamma)
- JPT2 (Jupiter microtubule associated homolog 2)
- KCNK7 (potassium two pore domain channel subfamily K member 7)
- MVB12B (multivesicular body subunit 12B)
- NRG1 (neuregulin 1)
- SMNDC1 (survival motor neuron domain containing 1)
- TBC1D1 (TBC1 domain family member 1)
- TRIM13 (tripartite motif containing 13)
- ZNF821 (zinc finger protein 821)

Down-regulated or lower (16):
MELK, CD320, CLEC1B, QPCT, ABI2, ALDH18A1, DDX17, HSPH1, CBX8, GAL, DRD1, BCAM, ALDOA, DICER1, EED, CAPN10

Set: CPC004 MCF7 6H-selamectin-10.0
